Organism: Mus musculus
Source: Enrichr library HDSigDB Mouse 2021
Set type: gene signatures collected for Huntington's disease research
Resource: https://www.hdinhd.org/

Genes (241):
Abca1, Abi3bp, Acvr1c, Adamts6, Adcy5, Adgrl2, Adora2a, Adra2b, Adra2c, Ankrd45, Anln, Ano3, Ap1s1, Arg2, Arhgap10, Arhgap33, Arid5b, Arl5a, Arpp19, Atad2b, B2m, Cacng4, Camk1g, Camk2n1, Camk4,
Camkk1, Camkk2, Caprin2, Cckbr, Ccm2, Cd4, Cep192, Chat, Chrm3, Chrm4, Chrna4, Chuk, Cks2, Clstn2, Cnr1, Cntn6, Cntnap3, Coch, Cpne4, Cpne7, Cpne9, Crip2, Crym, Csmd3, Cspp1,
Ctxn1, Cyp2r1, Ddit4l, Ddn, Dhcr24, Dhrs3, Dio2, Diras2, Dlgap3, Dpy19l3, Drd1, Dusp1, Dusp14, Ece2, Ecel1, Efhd2, Efna3, Egr1, Egr2, Egr3, Elapor1, Enpp6, Etfbkmt, Eya1, Fbxl16,
Fcho1, Gabrd, Gfra2, Ggh, Gp1bb, Gpr139, Gpr149, Gpr26, Gpr52, Gpr6, Gpr83, Gpx6, Greb1l, Grm1, Grm4, Gsg1l, Guf1, Gulp1, H2ac4, Hbegf, Hmgcs1, Homer1, Hras, Hrh3, Hs3st2,
Htr1d, Htr2c, Htr4, Idi1-ps1, Ifit1bl1, Ifit3, Ifitm2, Igfbp4, Igfbp5, Igsf21, Il33, Inf2, Inhba, Inpp5j, Insig1, Iqgap2, Itga5, Itga9, Itpka, Itpr1, Jcad, Kcnh3, Kcnh4, Kcnip2, Kcnj4,
Kcnk2, Kcnk9, Klk6, Krt9, Lgals3bp, Lmo2, Lrrc10b, Lrrk2, Lrrn3, Ly96, Lynx1, Lypd6b, Mapda, Mas1, Mir369, Mir410, Mir543, Mir568, Msmo1, Mybl1, Myl4, Myo3b, Neto2, Nfya, Nos1,
Npas2, Npas4, Npr2, Nptx2, Npy, Nrep, Nsun7, Oprd1, Oprk1, Pcdh20, Pcdhb18, Pde10a, Pde4d, Pdp1, Pdyn, Peg10, Penk, Phex, Pitpnm2, Pitpnm3, Plk5, Plxdc1, Pmepa1, Pmm2, Polr2a,
Ppp1r16b, Ppp1r1a, Ppp1r1b, Ppp4r4, Pradc1, Prima1, Psd, Rab2b, Ramp3, Rasd2, Rasgrf2, Rasgrp2, Rasl10a, Rasl11b, Rbbp8, Rbm11, Rbp4, Rgs11, Rgs14, Rgs4, Rgs9, Rhobtb2, Rin1, Rnf112, Rnf213,
Rnpep, Rtp4, Ryr1, Scn4b, Sec14l1, Sema7a, Septin5, Sfmbt2, Shank3, Slc39a2, Slc5a7, Slc8a2, Slc9a5, Smc2, Sox11, Stat1, Stc1, Syndig1l, Syt2, Tacr1, Taf4b, Tbc1d8, Tcerg1, Tet2, Th,
Thap2, Them6, Tmc3, Tmem121b, Tmod1, Tra2a, Trdn, Trpc3, Trpc6, Tsen15, Tspan2, Vat1l, Vim, Zbtb20, Zdhhc22, Zmat4

Gene set: Expression In Striatum Of R6/2 HD Mice GSE62210
Study: GSE62210
